TRPC1
Homo sapiens, Harmonizome dataset LINCS L1000 CMAP CRISPR Knockout Consensus Signatures

transient receptor potential cation channel, subfamily C, member 1. The protein encoded by this gene is a membrane protein that can form a non-selective channel permeable to calcium and other cations. The encoded protein appears to be induced to form channels by a receptor tyrosine kinase-activated phosphatidylinositol second messenger system and also by depletion of intracellular calcium stores. Two transcript variants encoding different isoforms have been found for this gene. [provided by RefSeq, Oct 2011] (NCBI Entrez Gene Database, 7220)

Link: https://ncbi.nlm.nih.gov/gene/7220
Set type: gene perturbation
Association: gene-gene associations by differential expression of gene A following perturbation of gene B
Measurement: gene expression by L1000 assay

Increased expression (248):
DNAJA3, PHACTR2, TXLNA, TPSAB1, SOX9, PMP22, CXCL10, CXCL9, DYNLL1, EGR1, HSPG2, MMP2, RCAN2, GNA11, KCTD14, PAFAH1B1, CXCL11, ALDH3A2, RTN2, CREB1, CPE, ANKRD10, PEG10, SLC38A1, AMOTL2,
KRT18, MTCL1, ABHD3, CPB1, PLA2G2A, GBP1, RHOB, SKIC2, COL15A1, TENT4A, NXN, MAGEA3, PTP4A3, CCNL2, AKR1C3, MTA1, MYC, EIF4G1, ZZEF1, TARS1, AKAP8, AMIGO2, KRT16, PPL, CREB3L2,
AGT, PGGHG, NIT1, GABRE, EPHA2, ASNS, TYMP, DNMT1, RPS6KA5, OSBPL10, C1QA, SCGN, SLCO4A1, WSB1, COL4A5, ZEB1, SLIT2, OGT, SLC4A2, RIN2, TGFB1, DOCK9, PMM2, HSPB8, SOCS1,
CXCL14, KIF5B, HHEX, SERPING1, DUSP5, PPFIA1, TCERG1, LPAR2, RHOBTB3, CKM, CD55, EXT1, RAB8A, TGM1, JUNB, CXCL13, INHBB, CA2, CFTR, FABP4, ADARB1, TRIO, AKR1B10, TMEM165, REC8,
RGS16, TIMP3, BRD4, PLEKHM1, MAPK8IP3, ANGPTL2, TYMS, CD320, HSPA1A, MAN2A1, NEAT1, PRDX2, AGAP1, DDX39A, PLXNC1, RRBP1, RGS5, IGHMBP2, REEP1, PCGF3, PDGFC, UBR4, MED13, MN1, CCNA2,
PAPOLA, SPEN, CHIC2, ACTC1, PLAAT3, CHAC1, ATP1B1, PILRB, SMAD7, SLC29A1, CILP, BMP4, ACADVL, NPEPL1, BST2, LUC7L3, AURKB, MEST, ARMCX3, SPATA20, JCHAIN, C1QB, BTG2, PLXND1, ELP1,
TES, LGALS8, CD40, FSTL1, TMEM259, SLC26A2, CD70, ANKRD27, CERK, DLGAP4, WWC3, STK25, AIM2, SPRY1, GAB2, CDA, EXOC7, PAXIP1, AKAP17A, SLC25A24, FRZB, CCL8, USP48, PLVAP, TRIB3,
ABCB6, SLC2A6, MFAP4, SMARCC2, DDX3X, BTBD3, CDH11, FUT8, PAX6, ELN, FNDC3B, SPANXD, P3H2, NR4A1, PLXNA2, FHL2, CCN2, AP3D1, NBPF10, ABCC3, NPC1, RND3, PROCR, MAP7, CDC34,
LRP8, GLS, ASXL1, PCP4, PDGFD, ABAT, IRS1, PLIN1, ADCY9, FBLN1, WIZ, PLEC, MARCHF6, NNT, CCNE1, RARRES2, GOLGA8A, SULT1C2, TAX1BP3, WASL, TNNC2, ACKR3, ICE1, TNS3, PDLIM7,
DICER1, CCND2, ATP7A, ARHGEF12, DSC2, GOLM1, XAF1, STAM, H1-0, RABGGTB, MRPS30, GRK5, ASPN, RASL12, PNN, PJA1, ZBTB35, PGF, ACTN4, PRKCZ, CDK5RAP3, HMGCS1, MCM2

Decreased expression (248):
FABP7, CYP1B1, SPRED2, SLC1A1, ADD3, MAL, COPS7A, CSTA, XPO7, NEBL, S100A8, CXCL12, RARRES1, CLDN8, GRB7, NUDT9, DAXX, SELL, CRELD2, S100A9, CXCL5, MLF1, SLC4A4, PNMA8A, PECR,
BHLHE41, RGS10, BCL2A1, MME, LEFTY1, DNTT, PCSK1N, CD59, SLC12A1, TNFAIP3, AK4, SPARC, FOXG1, ANXA1, TREM1, FGFR3, KRT13, CTSS, CRYBG1, HLA-DRA, GYPC, FAR2, LAMP3, LINC00623, AZIN1,
IL7R, PADI2, CDH1, C1orf54, ABCG2, SRPX2, ACTA2, PITPNC1, TSPYL5, GPM6B, SLC44A4, PRKCA, AQP9, DDX11, MFAP3L, SEMA5A, GRAMD1C, SLC5A6, MMP12, SLC22A4, GABRP, CALB1, CD1E, NKX2-1, IGFBP2,
ARL3, SLC39A8, ASRGL1, BAMBI, ALDH5A1, FAM107A, TYRP1, ALCAM, PLP1, KCNJ16, ZIC1, BPHL, PEBP1, CYP4B1, ERAP2, GREB1, NMRK1, FBXO11, GLDC, SMARCD2, TCIM, PDE4B, DDIT4, PPBP, OLR1,
EMX2, AQP3, DAZAP2, LPXN, SCGB1A1, ITGB3, ADAT1, CD52, MAP9, SIRT5, TFPT, VCAN, UCHL1, MT1X, DIRAS3, DYNC2LI1, TSPAN31, AOC1, NRN1, FCN1, DEFB1, PLGRKT, CLEC11A, FXYD2, ZNF226,
NME4, YPEL5, UMOD, DYRK4, GPR137B, EPCAM, DOK5, IL2RG, SOSTDC1, AGTR1, C5AR1, P4HA1, EYA2, AK5, HMGA1, CD1B, GNAQ, IMPDH2, SPA17, CYBA, NME5, COX4I1, LCK, TCN1, GSTO1,
PTGES, SH3YL1, NPHS2, CSPG5, BCAT1, KYNU, CD9, AMACR, BMP7, UGP2, ARHGAP6, PSAP, PRKCQ, RCAN1, ARPC1B, MRPS16, CLDN10, LMO2, MAFB, PRPF4, RPS14P3, PDZK1, PAMR1, STEAP1, CHST7,
CD3E, RAB31, PCOLCE2, SLC16A4, GSTZ1, ITM2C, SALL1, AP1S1, LCN2, RPP40, DHTKD1, EMP2, TSPAN1, ANKRD13C-DT, SLC2A3, TFPI, CTSK, PAPPA, ASCL1, SPRR3, PIK3IP1, PMP2, SLC3A1, B4GALT4, EHHADH,
SNCA, GPNMB, FOLR1, GPR183, CYRIA, AHCY, BBOX1, PTHLH, LTA4H, NPM1, TMEM38B, CDH3, RAP1B, ZNF204P, CSRP2, TFPI2, XRCC5, GRIA1, TAGLN2, CYP4A11, ACAT2, SELENOW, CETN2, PLK1, SMAGP,
MS4A1, TFF1, SRPX, SNHG32, LITAF, CCT4, FGF2, TMEM231, KRT5, LY86, ESD, SAP18, BLTP2, UGT2B28, FBP1, MRPS18B, NTS, CD74, TUBB2A, NDUFA9, FAIM, KNG1, BST1
